Organism: Mus musculus
Source: Enrichr library SysMyo Muscle Gene Sets
Set type: genes differentially expressed in disease samples or models against controls
Resource: http://sys-myo.rhcloud.com/

Down-regulated or lower (43):
- Abcb7 (ATP-binding cassette, sub-family B member 7)
- Amd1 (S-adenosylmethionine decarboxylase 1)
- Arhgef1 (Rho guanine nucleotide exchange factor 1)
- Atp8a1 (ATPase phospholipid transporting 8A1)
- Camk2d (calcium/calmodulin-dependent protein kinase II, delta)
- Cdc73 (cell division cycle 73, Paf1/RNA polymerase II complex component)
- Ces1d (carboxylesterase 1D)
- Dkk3 (dickkopf WNT signaling pathway inhibitor 3)
- Dusp8 (dual specificity phosphatase 8)
- E4f1 (E4F transcription factor 1)
- Ehd1 (EH-domain containing 1)
- Eif5b (eukaryotic translation initiation factor 5B)
- Eny2 (ENY2 transcription and export complex 2 subunit)
- Epas1 (endothelial PAS domain protein 1)
- Farsa (phenylalanyl-tRNA synthetase, alpha subunit)
- Galm (galactose mutarotase)
- H2bc21 (H2B clustered histone 21)
- Hipk2 (homeodomain interacting protein kinase 2)
- Cpd (carboxypeptidase D)
- Htr1d (5-hydroxytryptamine (serotonin) receptor 1D)
- Inmt (indolethylamine N-methyltransferase)
- Lipe (lipase E, hormone sensitive type)
- Lpl (lipoprotein lipase)
- Mepce (methylphosphate capping enzyme)
- Mettl1 (methyltransferase 1, tRNA methylguanosine)
- Mllt1 (myeloid/lymphoid or mixed-lineage leukemia; translocated to, 1)
- Nop16 (NOP16 nucleolar protein)
- Pck2 (phosphoenolpyruvate carboxykinase 2 (mitochondrial))
- Pcx (pyruvate carboxylase)
- Pias2 (protein inhibitor of activated STAT 2)
- Prkag1 (protein kinase, AMP-activated, gamma 1 non-catalytic subunit)
- Rasd1 (RAS, dexamethasone-induced 1)
- Rhou (ras homolog family member U)
- Saa2 (serum amyloid A 2)
- Slc27a1 (solute carrier family 27 (fatty acid transporter), member 1)
- Smoc1 (SPARC related modular calcium binding 1)
- Sncg (synuclein, gamma)
- Sorl1 (sortilin-related receptor, LDLR class A repeats-containing)
- Suz12 (SUZ12 polycomb repressive complex 2 subunit)
- Thop1 (thimet oligopeptidase 1)
- Trp53bp1 (transformation related protein 53 binding protein 1)
- Vldlr (very low density lipoprotein receptor)
- Zbtb17 (zinc finger and BTB domain containing 17)

Set: MGS176 Murine quad age8wk mdx v ctl PMID 16261416
Study: PMID:16261416
